# CPC005 PC3 6H-v-ama37-10.0

Organism: Homo sapiens
Source: Enrichr library LINCS L1000 Chem Pert
Set type: genes differentially expressed after treatment with a drug or compound
Resource: https://clue.io/

Up-regulated or higher (14):
ADSL, AKIRIN2-AS1, AKR1A1, APEH, BNC2, CASKIN2, CASP10, CDC14B, CLEC4A, EP300, GATA3, GNAI3, IDUA, ODAD2

Down-regulated or lower (18):
ABCA5, BZW1, CCHCR1, CD84, CLDN7, DPP6, FXYD5, GAP43, GYG2, HLA-DOA, HMGCS1, IFNA2, LDAH, NOP14-AS1, P4HTM, PKLR, RGS5, RXYLT1
